Gene set: PDPK1 knockdown 96h HT29
Species: Homo sapiens
Database: Enrichr library L1000 Kinase and GPCR Perturbations
Set type: genes differentially expressed after knockdown, knockout, mutation or overexpression of the named gene
Resource: https://clue.io/

Up-regulated or higher (300):
ABCC9, ABCD2, ACAD10, ACR, ACTA2, ADAM2, ADAM22, ADAM3A, ADGRE3, AFDN, AGBL2, AGO4, AGTR2, AKAP4, APAF1, APOL5, AQR, ARL14, ASIC2, ASIC3, ATF7IP, ATG4B, ATP5F1D, B3GALT5, BMP7,
C22orf31, C2CD5, CACFD1, CALCR, CAPN10, CAPN11, CARD14, CASP5, CASS4, CAT, CATSPERB, CBLB, CCT6B, CD40LG, CDX1, CEBPB, CFAP410, CHRNG, CHST5, CIITA, CLCN7, CLEC4E, CLUL1, CMAS, CRYBA4,
CRYGB, CYLC1, CYLC2, CYP2C19, DCAF11, DCAF8, DCAKD, DCTN1, DDR1-DT, DKFZP434C153, DNAH9, DNM1, DNPH1, DPEP2, DZIP3, E2F4, EFNB1, EIF4A2, ELAC1, EPM2A, ERBB3, ERC2-IT1, ESR2, ESRRA, FAM114A2,
FAM149B1, FAM90A1, FAS, FASTK, FBXO24, FLJ11292, FLJ20712, FMO6P, FOXD2, FOXO4, FRAS1, FRAT1, FUZ, FXYD7, GAB1, GABARAPL3, GAR1, GBX1, GCNT4, GGA1, GLP1R, GLRA1, GPR171, GPR37L1, GPRIN2,
GPT, GRIK4, GRIN2B, GUCY2C, GVINP1, H2AC4, HADH, HDAC6, HESX1, HK1, HKDC1, HNF1A, HRH4, HTR1E, HTR1F, IARS2, ICA1, IGSF9B, IKBKB, IKZF1, IL21, ING4, IQSEC2, ITFG2, ITGB5,
ITPK1, KCNIP2, KCNJ13, KDM4A, KIAA0509, KIR2DL1, KLF17P1, LCT, LGALS4, LILRB5, LIMD1, LINC00652, LINC03124, LMTK1, LOC100287590, LOC100507284, LOC220077, LOC282997, LOC647070, LPAR4, LRFN4, LRRC23, LRRC36, LUC7L2, MADD,
MAST2, MATN1, MED14, MGAT3, MMP27, MOGAT2, MROH9, MRPL19, MTHFD2, MTMR1, MUC3B, MYCNOS, MYH13, MYO1A, MYO7A, MYRF, NEURL1, NFATC2IP, NIPSNAP1, NOP14-AS1, NOS1AP, NPAT, NPHS1, NPVF, NPY4R,
NR1I2, NR2E3, NSD1, NSUN7, OPRL1, OR10H1, OR11A1, OR2H1, OR7A17, OR7E19P, OVOL2, P2RX3, PARP16, PART1, PAX3, PCDHGA11, PCYT1B, PDGFB, PDHA1, PDHA2, PDX1, PDZD7, PGK2, PGP, PHLDB1,
PIWIL1, PLAAT2, PLCB2, PLLP, PLSCR2, PLXNB1, PNLIPRP2, POU3F4, PRDM11, PRDM8, PRDM9, PRICKLE3, PSG1, PSG4, PSG7, PTMS, PTPRJ, QARS, RAD52, RAP1GAP, RASSF9, RAVER2, REM1, RITA1, RNF186,
RNLS, RNPS1, RPL32, RPL39, RPL7A, RPLP1, RPS15, RPS18, RPS19, RPS23, RPS2P45, RPS4X, RPSA, RRS1, S100G, SDK2, SEMA3D, SETDB1, SFRP5, SIGLEC6, SIGLEC8, SIRT5, SLC12A3, SLC15A1, SLC18A3,
SLC24A1, SLC25A30, SLC35A1, SMIM14, SNAP25, SNCG, SPAG8, SPATA31C2, SPDEF, SPEF1, STAP2, STK10, STK11, STK25, TAAR5, TASOR, TBC1D29P, TBC1D2B, TBX2, TCL6, TEX41, THAP9, TMEM212, TMEM238L, TMPRSS5,
TRAFD1, TRAK2, TRAV8-3, TRGV5, TRIM14, TRIM15, TRIM31, TRIM48, TRPM1, TRPV5, TTC12, UBC, UBR2, UPK3B, URB1, USP29, USP9X, WRNIP1, YIF1B, ZER1, ZNF3, ZNF358, ZNF384, ZNF518A, ZPBP

Down-regulated or lower (300):
ABCB11, ACKR5, ACSM1, ACTB, ACTG1, ACTR3, ACTR5, ADAM20, ADAM5, ADAMTS2, ADRA1D, AGRP, AMBN, AMELY, ANKRD40, AOC2, AP4S1, APC, APOC4, ARHGAP11A, ARR3, ASMT, ATP11A, ATXN3, ATXN7L1,
AURKA, BAIAP2, BCL2L10, BMP8A, BRF1, BTD, BTK, BUB1, C22orf46P, C5, C5AR2, C8A, CA5A, CABP2, CASR, CBLN1, CCDC134, CCDC57, CCDC93, CCKAR, CCL16, CCNT2, CDC20, CDC25A, CDC42BPA,
CDKN2D, CDON, CENPI, CIAPIN1, CLSTN1, CNKSR2, COQ8B, CPN2, CRYGA, CSRP1, CYB561, DDX10, DDX18, DDX28, DGCR8, DKK4, DLG2, DLGAP2, DLGAP5, DNAJC16, DNAJC8, DRD2, DRD3, ECD, ECE2,
EDRF1, EIF5A2, ELAC2, ELL, ELOA, ELOVL1, ELOVL5, EMC1, EMILIN2, ENTPD7, ERCC2, ERCC6L, ERICH1, ETV3, EXOSC10, EXTL3, FAM204A, FAM20B, FAM224A, FASTKD2, FBXO42, FBXW10B, FGF16, FGF6, FHL2,
FIRRM, FKRP, FN3K, FOXC2, FOXL1, FOXN1, FSHB, GABRA3, GADD45GIP1, GALK1, GH1, GH2, GHRHR, GMEB1, GNAI3, GNAT1, GNB1L, GNG13, GOSR2, GPATCH4, GPR31, GPR75, GRM1, H2BC3, H3-4,
H4C4, HABP4, HERC4, HEXA-AS1, HMGB1, HOXB8, HROB, HSPA8, ICMT, IFNA6, IFT25, IQCH, IRX4, ISG20L2, JMJD6, KCNH1, KCNJ6, KCTD2, KIF20A, KIF2C, KLHL26, KLHL36, KRT38, LAG3, LCAT,
LINC01711, LIPC, LMAN2L, LOC730227, LRRC42, MAIP1, MALT1, MAP3K9, MASP2, MED18, MED31, MED8, MEPE, MGAT5, MON1B, MRPL20, MRPL58, MRPS18C, MTNR1A, MTOR, MTSS2, MYH15, NCAPH2, NCBP1, NECTIN2,
NFKB2, NOS1, NPC1, NPHP4, NPY2R, NR2F6, NRF1, NRP2, NUFIP1, NUP85, OAZ3, OGFOD3, OMP, OPRK1, P2RY6, PAOX, PAPPA2, PARD6B, PCDHB1, PCDHGA1, PCNX1, PGPEP1, PIGO, PLEKHH3, PMS2P4,
POLB, POP4, PPARD, PPP2CB, PPP6R2, PRAMEF11, PRDM2, PSMB3, PSMD14, PVT1, QPCTL, RABIF, RANBP2, RASGRF1, RBFA, RBM34, RBM48, RDH16, RDH8, RFX1, RGS11, RNF8, RNFT1, RNGTT, RPL24,
RPS13, RPS6, RREB1, RSU1, RXFP3, S100A6, SCNN1G, SENP5, SERGEF, SHB, SHPK, SLC10A1, SLC17A2, SLC35B1, SLC35D1, SLC67A2, SLC6A6, SMARCAL1, SMC4, SMG6, SMPD1, SMURF1, SNTB2, SQSTM1, SRPX2,
SS18, SSTR1, ST3GAL2, SUGP1, SUMO2, SUMO4, TAPT1, TAS2R7, TBX1, TCP11L1, TDRD1, TEP1, TEX28, THPO, THUMPD2, TIMM17A, TMEM177, TNFSF11, TNNI3K, TOE1, TOP3A, TPT1P8, TRIM62, TRPC3, TTC4,
TUB, TUBA1B, TUBA1C, TXNDC9, UBA52, UGGT1, ULBP2, UNC50, UTP20, VPS50, VPS53, VSX1, WBP4, WDR59, ZBTB6, ZC3H15, ZFR2, ZIC4, ZNF174, ZNF276, ZNF549, ZNF576, ZNF614, ZNF79, ZSCAN12
